Set: Id3 Spleen B cells Knockout GSE72831
Species: Mus musculus
Database: Enrichr library RNA-Seq Disease Gene and Drug Signatures from GEO
Study: GSE72831
Set type: genes differentially expressed between conditions of a GEO RNA-seq study
Resource: http://www.ncbi.nlm.nih.gov/geo/

Up-regulated or higher (899):
5031439G07Rik, Abca1, Abce1, Abhd17b, Abhd2, Acly, Acox3, Acsl5, Actg1, Actr2, Adam19, Add3, Adipor2, Aff1, Aff3, Aff4, Ahcy, Ahnak, Ahr, AI467606, Aicda, Ak2, Akap13, Akap8, Aldh3b1,
Anapc5, Ankrd11, Ankrd44, Anp32b, Anp32e, Anxa6, Apbb1ip, Apobec3, Arap2, Arf1, Arf6, Arhgap30, Arhgdia, Arl5a, Arl5c, Arl6ip1, Asf1b, Ash1l, Ass1, Atf4, Atf6, Atf7ip, Atic, Atm, Atp1a1,
Atp1b1, Atp2a2, Atp5f1a, Atp5f1b, Atp5f1e, Atp5mc3, Atp5mf, Atp5pb, Atp5pf, Atp5po, Atp8b2, Atrx, Aurkb, Azin1, B3gnt5, B4galt5, Bach2, Bank1, Baz2a, Baz2b, Bcl2, Bhlhe41, Birc5, Bmi1, Iglv1,
Bptf, Btf3, Btg2, Btla, Bub1b, Bzw1, C1galt1, Cacna1e, Cacna1h, Calm1, Calm2, Calr, Camk2d, Canx, Cap1, Capg, Caprin1, Card11, Carmil1, Casp3, Cat, Cbx3, Ccdc50, Ccna2, Ccnb1,
Ccnd2, Cct2, Cct3, Cct5, Cct7, Cct8, Cd164, Cd180, Cd2, Cd24a, Cd2ap, Cd36, Cd44, Cd47, Cd48, Cd55, Cd9, Cdc20, Cdc25b, Cdc42, Cdca3, Cdk1, Cdk13, Cdk4, Cdv3,
Celf1, Cep170, Cep350, Cerk, Cfl1, Chd2, Cic, Cirbp, Ckap4, Cldnd1, Clic4, Clk1, Cltc, Cmah, Cmpk1, Cnbp, Cnp, Cnr2, Cobll1, Colgalt1, Coro1a, Cox4i1, Cox6a1, Cox6b1, Coxfa4,
Cpox, Cpt1a, Crbn, Crebbp, Crebrf, Creld2, Csde1, Cse1l, Csf2rb, Ctcf, Ctnnb1, Ctsb, Ctsc, Ctse, Ctso, Ctsz, Cul3, Cxcr5, Cyb561a3, Cyb5b, Cybb, Cytip, Nopchap1, Dazap2, Dck,
Ddb1, Ddost, Ddx1, Ddx21, Ddx39a, Ddx3x, Ddx46, Ddx5, Ddx6, Dek, Dennd5b, Dennd6a, Dgkd, Dlst, Dmxl1, Dnaaf2, Dnaja1, Dnajb11, Dnajc3, Dnajc7, Dnase1l3, Dnmt1, Dock10, Dock2, Dock8,
Dyrk1a, E2f2, Eaf2, Edem1, Edem3, Eef1a1, Eef1b2, Eef1g, Eef2, Ehd3, Eif1, Eif2ak3, Eif2s1, Eif2s2, Eif2s3x, Eif3a, Eif3b, Eif3d, Eif3e, Eif4a1, Eif4g1, Eif4g2, Eif4h, Eif5a, Elk4,
Emg1, Eno1, Ep400, Eprs1, Eps15, Erbin, Erh, Ero1b, Erp29, Etf1, Etnk1, Ets1, Ezr, Fam120a, Fam168b, Fam3c, Fcgrt, Fcrla, Fen1, Fgd2, Fkbp4, Fli1, Fh1, Fndc3a, Foxp1,
Fryl, Fus, Fxyd5, G3bp1, G3bp2, Gabpb2, Galk1, Galnt2, Gapdh, Gdi2, Gimap4, Gimap6, Gls, Gm10123, Gm10177, Gm10182, Gm10275, Hmgn2-ps, Gm10359, Gm10443, Gm12671, Gm12918, Gm15280, Gm15387, Gm15500,
Gvin3, GM20390, GM28048, Gm28437, Gm28661, Gm4149, Gm42927, Gm4332, Gm45062, Gm5537, Gm5641, Rps7-ps3, Rps27a-ps3, Gvin4, Gmfb, Gmfg, Gnai3, Got2, Gpd1l, Gpr137b, Gpx1, Grk6, Grn, Gse1, Gspt1,
Gvin1, H2-D1, H2ax, H2az1, Hcls1, Hdac9, Hdgf, Hdlbp, Herc1, Herpud1, Hint1, Hipk1, H13, Hmga1, Hmgb1, Hmgb2, Hnrnpa1, Hnrnpa2b1, Hnrnpa3, Hnrnpab, Hnrnpc, Hnrnpdl, Hnrnpf, Hnrnpr, Hnrnpu,
Hnrnpul1, Hnrnpul2, Hprt1, Hsp90aa1, Hsp90ab1, Hsp90b1, Hspa5, Hspa8, Hspa9, Hspd1, Huwe1, Hyou1, Iars1, Ifi203, Ifnar1, Ighd, Ighe, Ighm, Ighv1-82, Ighv14-2, Ighv2-2, Ighv5-4, Ighv8-8, Ighv9-3, Igkc,
Igkv19-93, Igkv10-96, Igkv17-121, Igkv17-127, Igkv3-4, Igkv6-15, Igkv6-17, Igkv6-23, Igkv8-24, Iglc1, Iglc2, Iglv2, Iglv3, Ikzf1, Il5ra, Il6st, Impdh2, Incenp, Inpp4b, Ints4, Ipo5, Ipo7, Iqgap1, Iqsec1, Irf4,
Irf8, Itga4, Itgb1, Itgb7, Itpr1, Itpr2, Ivns1abp, Jaml, Jchain, Jpt2, Kcnab2, Kcnn4, Kdm5a, Kdm7a, Kidins220, Kif11, Kif5b, Klf3, Klf6, Klf7, Klhdc2, Kmo, Kmt2a, Kmt2c, Kmt2d,
Kmt2e, Kpna2, Kpnb1, Kras, Larp1, Lax1, Lbr, Ldha, Lman2, Lmbrd1, Lmnb1, Lmo2, Lmo7, Lnpep, Lpgat1, Lpp, Lrrc59, Lsm4, Lsp1, Luc7l2, Ly6d, Ly6e, Ly6a, Lynx1, Macf1,
Macroh2a1, Man1a, Man1b1, Man2a1, Manf, Map3k1, Mapk1ip1l, Mapre1, Mapre2, Mars1, Mat2a, Mbnl1, Mcl1, Mcm2, Mcm3, Mcm5, Mcm6, Mcm7, Mcoln2, Mcoln3, Mctp2, Mdfic, Mdh1, Mdh2, Mdm4,
Me2, Mecp2, Med13, Med13l, Mef2c, Mef2d, Mfap1b, Mfhas1, Mga, Mgat1, Mgat2, Mgat4a, Mier1, Mif, Miga1, Mki67, Mlec, Mob1a, Morf4l1, Morf4l2, Mpp1, Ms4a1, mt-Atp6, mt-Atp8, mt-Co1,
mt-Co2, mt-Co3, mt-Cytb, mt-Nd1, mt-Nd2, mt-Nd3, mt-Nd4, mt-Nd4l, mt-Nd5, mt-Nd6, Mtch1, Mtdh, Mtpn, Myadm, Myc, Mycbp2, Myh9, Myo1c, Myo1e, Myo5a, Myof, Mzb1, Naa50, Nacc2, Nap1l1,
Napsa, Nars1, Ncapd2, Ncaph2, Ncf1, Ndst1, Ndufb11, Nek2, Nin, Nipbl, Nme1, Nme2, Noct, Nono, Notch2, Npc2, Npm1, Nr3c1, Nsd1, Nucb1, Nucb2, Nucks1, Nucleolin, Nudc, Nusap1,
Oaz1, Odc1, Osbpl8, Ostc, Otud4, Oxct1, P4hb, Pa2g4, Pabpc1, Pafah1b3, Paics, Pak2, Parp4, Pax5, Pbrm1, Pcbp1, Pcna, Pcp4, Pdia3, Pdia4, Pdia6, Pdlim1, Pdzd2, Pfn1, Pgam1,
Pgk1, Phf3, Phgdh, Phip, Picalm, Gpi1, Pik3cd, Pim1, Pim2, Pip5k1c, Pira2, Pirb, Pkig, Pkm, Plac8, Plec, Plekhm3, Plk1, Plp2, Pltp, Pml, Pnp, Pold1, Polr2a, Pou2af1,
Pou2f1, Ppa1, Ppia, Ppib, Ppil1, Ppp1ca, Ppp1cb, Ppp1r14b, Ppp4r3b, Prc1, Prdm2, Prdx1, Prelid1, Prkacb, Prkcb, Prkd2, Prpf19, Prpf38b, Prps2, Prr5, Prrc2b, Prrc2c, Psap, Psat1, Psma1,
Psma4, Psma7, Psmb4, Psmb5, Psmb7, Psmb8, Psmc1, Psmc3, Psmd8, Psme2, Ptbp1, Ptbp3, Ptma, Ptp4a3, Ptpn1, Pum2, Purb, Rabgap1l, Racgap1, Rack1, Rad21, Rad23b, Ralgps2, Raly, Ran,
Ranbp1, Ranbp2, Rangap1, Rap1a, Rapgef1, Rapgef6, Rasgrp1, Rasgrp2, Rassf3, Rassf4, Rbbp6, Rbm25, Rbm3, Rbm39, Rbpj, Rc3h1, Rcbtb2, Rcor1, Rcsd1, Reln, Rftn1, Rigi, Rnase6, Rnh1, Rock1,
RP24-560O24, Rpa1, Rpl10, Rpl10-ps3, Rpl10a, Rpl10a-ps1, Rpl13a, Rpl14, Rpl15, Rpl17, Rpl18, Rpl19, Rpl22, Rpl22l1, Rpl23, Rpl23a, Rpl24, Rpl26, Rpl27-ps3, Rpl28, Rpl3, Rpl30, Rpl32, Rpl35, Rpl36a, Rpl36al,
Rpl39, Rpl4, Rpl41, Rpl6, Rpl7a, Rpl8, Rpl9, Rplp0, Rplp1, Rpn1, Rpn2, Rps10, Rps11, Rps12, Rps12-ps3, Rps13, Rps14, Rps15a, Rps16, Rps16-ps2, Rps17, Rps18, Rps19, Rps2, Rps23,
Rps23-ps1, Rps25, Rps27, Rps27a, Rps27l, Rps3, Rps3a1, Rps4x, Rps6, Rps6-ps4, Rps6ka1, Rps8, Rps9, Rpsa, Rrm1, Rrm2, Rsrp1, Scaf11, Scd2, Sdf2l1, Sec11c, Sec61a1, Sec61b, Sell, Selplg,
Serbp1, Serinc3, Serinc5, Sesn3, Set, Sf3b1, Sf3b3, Sh3glb1, Sik1, Sike1, Slamf7, Slbp, Slc12a6, Slc15a4, Slc25a3, Slc25a5, Slc29a3, Slc38a2, Slc38a6, Slc41a2, Slc43a2, Slc49a4, Slc66a3, Slc7a5, Slf2,
Slfn5, Slfn8, Slpi, Smad1, Smarca4, Smchd1, Smg1, Smim14, Snd1, Snrnp200, Snrnp25, Snx2, Snx30, Snx5, Socs2, Sod1, Son, Sp3, Spcs2, Spcs3, Spin1, Sptan1, Sptbn1, Srcap, Srm,
Srrm2, Srsf1, Srsf11, Srsf2, Srsf3, Srsf7, Ssr1, Ssr3, Ssr4, Ssrp1, St6gal1, St8sia4, Stk17b, Stk4, Stt3a, Sub1, Surf4, Swap70, Syncrip, Tagln2, Taok1, Tapbpl, Tardbp, Tasor, Tax1bp1,
Tbcd, Tcf20, Tcp1, Tec, Tfdp1, Tfrc, Tgoln1, Them6, Thrap3, Thy1, Tkt, Tle5, Tlk1, Tlr7, Tmed2, Tmed8, Tmem123, Tmem163, Tmem184b, Tmem245, Tmpo, Tmsb10, Tmsb4x, Tnpo1, Tnrc6b,
Tomm20, Top2a, Tor1aip1, Tpd52, Tpi1, Tpm3, Tpm4, Tpr, Tpt1-ps3, Tpx2, Trak2, Tram2, Trim56, Trip12, Trp53i11, Trp53inp1, Tuba1a, Tuba1b, Tuba1c, Tubb5, Tubb4b, Tut4, Txn1, Txndc11, Txndc16,
Txndc5, Uba1, Ube2c, Ube2h, Ube2j1, Ube2s, Ube3a, Ubr5, Uchl3, Uck2, Ugcg, Uhrf1, Uqcrfs1, Usp1, Usp25, Usp34, Usp7, Usp9x, Uvrag, Vars1, Vcp, Vim, Vps13a, Vps13b, Vps4b,
Vsir, Wars1, Wasf2, Wdfy4, Wdtc1, Wipf1, Wnk1, Xbp1, Xpo6, Xrn2, Ybx1, Ybx3, Ywhae, Ywhah, Ywhaq, Ywhaz, Zbtb20, Zcchc18, Zcchc7, Zdhhc18, Zdhhc20, Zfp207, Zfp106

Down-regulated or lower (847):
9930111J21Rik2, AB124611, Abcg1, Abhd17a, Abi3, Ablim1, AC149090, Acap1, Acin1, Acly, Acp5, Actb, Actn4, Actr3, Adar, Adcy7, Adgre1, Adgre5, Aff4, Ago2, Ahcy, Ahsa1, Akap13, Akna, Aldh2,
Aldoa, Amfr, Ankfy1, Ankhd1, Ankrd11, Ankrd13a, Ankrd44, Ap1b1, Ap1m1, Ap2m1, Apoe, Arap1, Arf3, Arfgef1, Arhgap17, Arhgap4, Arhgap45, Arhgdib, Arhgef1, Arid1a, Arid1b, Arl6ip1, Arpc1b, Arrdc3, Ash1l,
Atf7ip, Atl3, Atp1a1, Atp1b3, Atp2a2, Atp2a3, Atp5f1a, Atp5f1b, Atp6ap1, Atp6v0a1, Atp6v0b, Atp8a1, Atrx, Aup1, AW549877, B2m, B3gnt2, B3gnt5, B4galnt1, Bach2, Bank1, Baz2a, Baz2b, Bcap31, Bcar3,
Bcl11a, Bcl2l11, Bcl6, Bcl9, Bhlhe40, Bicra, Bin1, Birc3, Blk, Blnk, Bmf, Bmp2k, Bptf, Brd2, Btg1, Btk, Calm3, Calr, Camk2d, Canx, Capza1, Capzb, Cat, Cbl, Ccdc50,
Ccdc88c, Ccl22, Ccnd3, Ccnl1, Ccr6, Ccr7, Cct3, Cd164, Cd180, Cd19, Cd22, Cd24a, Cd37, Cd38, Cd40, Cd52, Cd53, Cd72, Cd74, Cd79a, Cd79b, Cd81, Cd83, Cdc37, Cdc42se1,
Cdc42se2, Cdk13, Cdk2ap2, Cep85, Cerk, Cflar, Cfp, Chchd10, Chchd2, Chd2, Chd3, Chd4, Chd8, Chd9, Chst3, Chtf8, Ciita, Cish, Clk1, Cln5, Clptm1, Clptm1l, Clta, Cltc, Cmip,
Cmtm6, Cmtr1, Cnn2, Cnn3, Cnp, Cnr2, Copa, Coq8a, Coro1a, Coro1b, Cotl1, Cox6a1, Cox7a2l, Cpm, Cpsf2, Cr2, Crebbp, Crebrf, Crlf3, Csde1, Csk, Cst3, Ctnnb1, Ctsa, Ctsc,
Ctsh, Ctss, Ctsz, Cxcr4, Cyba, Cyp4f18, Cyth1, Prag1, Tmem131l, Dazap2, Dcaf12, Ddb1, Ddx17, Ddx39b, Ddx5, Ddx6, Dennd3, Dennd4b, Dexi, Dgkz, Diaph1, Dip2b, Dmxl1, Dnase2a, Dock10,
Dock2, Dtx1, Dusp2, Dusp6, Dync1h1, Ebf1, Eef1a1, Eef2, Egr2, Ehd1, Ehmt2, Eif3f, Eif4a2, Eif4ebp2, Eif5a, Elovl5, Eno1, Ep300, Epb41, Epb41l2, Ephx1, Epn1, Erbin, Erp29, Etnk1,
Etv3, Fam167a, Fam168b, Fam43a, Fam53b, Fasn, Fau, Fcer2a, Fchsd2, Fcmr, Fcrl1, Fermt3, Fkbp15, Fkbp4, Fmnl1, Fmnl3, Fnbp1, Foxn3, Foxp1, Fth1, Ftl1, Fuca1, Gabarap, Gadd45g, Galnt10,
Ganab, Gapdh, Gdf11, Gga2, Gigyf1, Gimap1, Gimap3, Gm10288, Atp6-ps, Uba52rt, Gm12918, GM15662, Gm28438, Gm29216, Gm2a, Gvin2, Rps7-ps3, Gm7536, Gm8369, Rps27a-ps3, Gvin4, Gm9843, Gnai2, Gnas, Gnb2,
Gns, Gpr183, Gpx1, Grap, Grb2, Grk2, Gsk3a, Gsn, Gucd1, H2-Aa, H2-Ab1, H2-D1, H2-DMa, H2-DMb1, H2-DMb2, H2-Eb1, H2-Eb2, H2-K1, H2-Oa, H2-Ob, H2-T23, H3f3a, H3f3b, Hba-a1, Hba-a2,
Hbb-bs, Hcls1, Hdac1, Hectd1, Heg1, Helz2, Herc1, Hexa, Hexb, Hip1r, Hipk2, Hivep1, Hmgb2, Hmgn2, Hnrnpa2b1, Hnrnpc, Hnrnpf, Hnrnpm, Hpgds, Hsp90aa1, Hsp90ab1, Hsp90b1, Hspa5, Hspa8, Hsph1,
Huwe1, Hvcn1, Hyou1, Icosl, Id3, Ier5, Ifi30, Ifngr1, Ifngr2, Ift140, Ighd, Ighg1, Ighg2b, Ighg2c, Igkc, Igkv1-110, Igkv1-117, Igkv15-103, Ikzf1, Ikzf3, Il10rb, Il16, Il17ra, Il21r, Il2rg,
Il4i1, Il4ra, Ino80d, Inpp5d, Ip6k1, Iqgap1, Irag2, Irf2, Irf2bp2, Irf5, Isyna1, Itga4, Itgal, Itpkb, Itpr3, Itsn2, Jade2, Jak1, Jak2, Jak3, Jchain, Jmjd1c, Jund, Kansl1, Kat6a,
Kdm2a, Kdm3b, Klf2, Klhl24, Kmt2a, Kmt2c, Kmt2d, Kmt2e, Kynu, Lamp1, Lamp2, Laptm5, Lars2, Lasp1, Lat2, Lats2, Lbh, Lcp1, Ldha, Lfng, Lgmn, Limd2, Lman2, Lpcat1, Lpp,
Lpxn, Lrrk2, Ltb, Ly6e, Lyn, Lypla2, Lyst, Lyz2, Macf1, Malt1, Map2k1, Map3k1, Map4k1, Map4k2, Marcks, Marcksl1, Marf1, Mast3, Matr3, Maz, Mbnl1, Mcl1, Mcm5, Mcm6, Mdm4,
Med13, Mef2c, Mef2d, Mical1, Mideas, Mif4gd, Mindy2, Mknk2, Mlec, Mllt6, Mob1a, Mreg, Mrtfa, Ms4a1, Ms4a4c, Msn, mt-Atp6, mt-Atp8, mt-Co1, mt-Co2, mt-Co3, mt-Cytb, mt-Nd1, mt-Nd2, mt-Nd4,
mt-Nd4l, mt-Nd5, mt-Nd6, Mtmr3, Mtmr4, Mxd4, Mycbp2, Myh9, Myl12b, Myl6, Myo1e, Myo1g, Myo9b, Nacc1, Nadk, Napsa, Ncf1, Ncf2, Nckap1l, Ncoa3, Ncor1, Ncor2, Nedd4, Nedd9, Neurl3,
Nfatc1, Nfatc3, Nfil3, Nfkb1, Nfkb2, Nfkbia, Nfkbie, Nfx1, Nipbl, Nop53, Nsd1, Nsd3, Numa1, Nup210, Nxpe3, Oaz1, Ogdh, Ogt, Otulin, P4hb, Pag1, Paip2, Parp1, Parvg, Patj,
Pax5, Pcbp1, Pcbp2, Pdcd4, Pdcd6ip, Pde2a, Pdia3, Pdia6, Pecam1, Pfn1, Phc3, Phf3, Phip, Phlpp1, Pigq, Gpi1, Pik3ap1, Pitpnm1, Pkm, Plbd1, Plcg2, Plec, Plek, Plekhg2, Plekhm1, Plekho1,
Plxnc1, Pnisr, Pnrc2, Pold1, Pold4, Ppdpf, Ppp1ca, Ppp1cc, Ppp1r16b, Ppp1r18, Ppp3r1, Ppp4c, Prdm2, Prex1, Prkar1a, Prkcd, Prkd2, Prpf8, Prrc2a, Prrc2c, Psap, Psd4, Ptma, Ptp4a2, Ptpa,
Ptpn6, Ptprc, Ptprcap, Ptprj, Pum2, Purb, Pxdc1, Pxk, Rab35, Rab43, Rab5b, Rac2, Rack1, Raly, Ran, Rap1b, Rapgef1, Rasa2, Rasa3, Rasal3, Rasgef1b, Rasgrp3, Rassf2, Raver1, Rbbp4,
Rbm39, Rbm5, Rcc2, Rel, Retreg1, Rftn1, Rfx5, Rfx7, Rhobtb2, Rhof, Rhog, Rhoh, Rin3, Rmnd5a, Rnaset2a, Rnf130, Rnf145, Rnf213, Rpa1, Rpl10-ps3, Rpl10a-ps1, Rpl11, Rpl13, Rpl15, Rpl15-ps3,
Rpl18, Rpl18a, Rpl19, Rpl21, Rpl26, Rpl27-ps3, Rpl27a, Rpl28, Rpl28-ps1, Rpl29, Rpl31, Rpl34, Rpl35a, Rpl37, Rpl37a, Rpl37rt, Rpl8, Rplp0, Rplp1, Rplp2, Rpn2, Rps11, Rps12, Rps14, Rps15,
Rps16, Rps17, Rps18, Rps19, Rps2, Rps20, Rps21, Rps24, Rps26, Rps27, Rps29, Rps5, Rps6, Rps9, Rpsa, Rras2, Rsrp1, Rtn3, Rubcn, Runx1, Ryr2, S100a8, S100a9, S1pr1, S1pr3,
Samhd1, Samsn1, Sash3, Satb1, Sbk1, Scd1, Scd2, Scn4a, Sdc4, Sema4b, Sema4d, Serp1, Serpina3g, Serpinb1a, Sesn3, Setbp1, Setd2, Setx, Sf1, Sf3b1, Sfn, Sfpq, Sgms1, Sgpl1, Sh2b3,
Sh2d3c, Sh3bgrl3, Sh3bp5, Sh3pxd2a, Shisa5, Sipa1, Skil, Sla, Slamf1, Slc12a6, Slc1a5, Slc23a2, Slc25a11, Slc25a19, Slc25a5, Slc28a2, Slc2a6, Slc30a4, Slc37a2, Slc38a1, Slc38a6, Slc9a7, Slfn2, Smap2, Smarcd2,
Smcr8, Smg1, Smim14, Snn, Snx20, Snx29, Snx5, Snx8, Socs1, Son, Sorl1, Sp100, Spag9, Spen, Spib, Spns2, Sptan1, Srcap, Srebf2, Srgn, Srrm2, Srrt, Srsf3, Srsf5, Ssh2,
St13, St7, Stag2, Stat1, Stat2, Stat5a, Stat5b, Stat6, Stip1, Stk17b, Stt3b, Sufu, Sumo2, Swap70, Syk, Syngr2, Sypl1, Syvn1, Tacc1, Tagap, Taldo1, Tap1, Tapbp, Tbc1d10c, Tbc1d14,
Tbc1d17, Tcf3, Tcf4, Tet3, Tfeb, Tgfb1, Tgfbr2, Tgtp2, Themis2, Tle5, Tln1, Tlr1, Tlr9, Tmbim6, Tmed8, Tmem123, Tmem131, Tmem134, Tmem243, Tmpo, Tnfrsf13b, Tnfrsf13c, Tnrc6a, Tnrc6b, Tnrc6c,
Tob2, Top2a, Tor1aip1, Tor4a, Tpp1, Tpr, Tpt1, Tram1, Treml2, Trim28, Trim34a, Trim35, Trim59, Trip12, Trp53inp1, Trpv2, Trrap, Tsc22d3, Tsc22d4, Ttc7, Ttyh3, Tuba1b, Tubb5, Twsg1, Txnip,
Txnrd1, Uba1, Ubap2l, Ubb, Ubc, Ube2d2a, Ube2r2, Ubl3, Ubqln1, Ubr4, Ubtf, Ucp2, Uhmk1, Unc119b, Unc93b1, Use1, Usp24, Usp34, Usp9x, Uvrag, Vasp, Vav2, Vcp, Vpreb3, Was,
Wdr26, Wdr81, Wnk1, Xylt1, Ybx1, Ywhab, Zbtb18, Zbtb38, Zc3h12d, Zeb2, Zfp217, Zfp362, Zfp36l1, Zfp592, Zfp608, Zfp646, Zfp91, Zmiz2, Zfp318, Znrf2, Zswim8
